Gene list: AC-67-TM11_0.01uM
Species: Homo sapiens
Database: Harmonizome dataset NIBR DRUG-seq U2OS MoA Box Gene Expression Profiles
Description: Dose=0.01uM, ML323, USP1–UAF1 inhibitor targeting USP1, WDR48 (Novartis, 60167849)
Link: https://pubchem.ncbi.nlm.nih.gov/compound/60167849
Set type: drug perturbation
Association: gene-drug perturbation associations by differential expression of gene following drug perturbation
Measurement: gene expression by RNA-seq

Increased expression (2):
- PPDPF (pancreatic progenitor cell differentiation and proliferation factor)
- RHOG (ras homolog family member G)
